# CPC010 VCAP 24H-BRD-K05331696-10.0

Organism: Homo sapiens
Source: Enrichr library LINCS L1000 Chem Pert
Set type: genes differentially expressed after treatment with a drug or compound
Resource: https://clue.io/

Up-regulated or higher (62):
TFDP1, CHIC2, ZNF232, ATP6V0E2, CD81, ADAMTS8, ERG, WASHC3, BMP3, BTN3A3, CEP104, CFH, BCR, DAXX, SMC1A, CEP97, DPYSL4, CD93, CLN3, ERBB3, CASKIN2, CSN3, TMEM258, POLD4, ADCYAP1,
ANKRD12, DTL, CAPRIN1, EP300, AMT, METTL4, CDHR1, MVB12B, DPM2, PTK2B, SPINK2, BNC2, HAVCR1, PPP1R14B, CCR3, ALDOB, LSM14A, BOP1, CANT1, CEBPD, C5, DTNA, LYRM1, DYNC1LI1, KDR,
CDH15, MYLK, SYNGR3, AASS, ATRAID, CCND2, MACROH2A1, RETREG2, APOE, AKAP8L, EDEM3, ERLIN1

Down-regulated or lower (53):
- ADM (adrenomedullin)
- ANAPC5 (anaphase promoting complex subunit 5)
- APMAP (adipocyte plasma membrane associated protein)
- APOC4 (apolipoprotein C4)
- APOD (apolipoprotein D)
- APOOL (apolipoprotein O like)
- ASGR2 (asialoglycoprotein receptor 2)
- ASH1L (ASH1 like histone lysine methyltransferase)
- BOLA1 (bolA family member 1)
- BRCA2 (BRCA2 DNA repair associated)
- C2 (complement C2)
- CABIN1 (calcineurin binding protein 1)
- CASP3 (caspase 3)
- CCDC30 (coiled-coil domain containing 30)
- CD163 (CD163 molecule)
- CETN3 (centrin 3)
- CHMP6 (charged multivesicular body protein 6)
- COPB2 (coat protein complex I subunit beta 2)
- CPSF7 (cleavage and polyadenylation specific factor 7)
- CTNND1 (catenin delta 1)
- DCAF11 (DDB1 and CUL4 associated factor 11)
- DGKA (diacylglycerol kinase alpha)
- DPT (dermatopontin)
- DTNA (dystrobrevin alpha)
- EFHD1 (EF-hand domain family member D1)
- ETF1 (eukaryotic translation termination factor 1)
- FBXL12 (F-box and leucine rich repeat protein 12)
- FGD1 (FYVE, RhoGEF and PH domain containing 1)
- FLAD1 (flavin adenine dinucleotide synthetase 1)
- GLI2 (GLI family zinc finger 2)
- GRM2 (glutamate metabotropic receptor 2)
- H2AC4 (H2A clustered histone 4)
- HMGCR (3-hydroxy-3-methylglutaryl-CoA reductase)
- HSPA1A (heat shock protein family A (Hsp70) member 1A)
- IKBKE (inhibitor of nuclear factor kappa B kinase subunit epsilon)
- KARS1 (lysyl-tRNA synthetase 1)
- KCND3 (potassium voltage-gated channel subfamily D member 3)
- KRT31 (keratin 31)
- LPGAT1 (lysophosphatidylglycerol acyltransferase 1)
- NPR1 (natriuretic peptide receptor 1)
- NRIP3 (nuclear receptor interacting protein 3)
- NRP1 (neuropilin 1)
- RBM6 (RNA binding motif protein 6)
- RECK (reversion inducing cysteine rich protein with kazal motifs)
- RPA1 (replication protein A1)
- RXYLT1 (ribitol xylosyltransferase 1)
- SMNDC1 (survival motor neuron domain containing 1)
- TEDC2 (tubulin epsilon and delta complex 2)
- TMEM106C (transmembrane protein 106C)
- TOX4 (TOX high mobility group box family member 4)
- TPD52L2 (TPD52 like 2)
- TRMT13 (tRNA methyltransferase 13)
- ZNF10 (zinc finger protein 10)
